Organism: Homo sapiens
Source: Enrichr library Sciplex Drug Perturbation Signatures 2025
Set type: genes differentially expressed after treatment with a drug or compound
Resource: https://jaspar.elixir.no/

Up-regulated or higher (499):
AAK1, ABCA5, ABHD17C, ABHD18, ACACA, ACSS2, ADAMTS19, ADAR, ADCY8, ADNP, ADRM1, AGR2, AHCTF1, AK1, AKT1, ALCAM, ALDH1A2, AMBRA1, ANK3, ANKAR, ANKRD44, ANKRD50, ANKS1B, ANTXR1, ANXA2,
AOPEP, AP4E1, APBB2, ARB2A, ARCN1, ARFGEF3, ARHGAP10, ARHGAP24, ARHGAP35, ARID2, ARRDC1, ASAP1, ASPH, ATAD2B, ATF7IP, ATOSA, ATP2C1, ATXN1, ATXN7L1, BACE2, BAZ2B, BCKDHB, BCL9L, BIRC6, BRD10,
BRD4, BZW2, CA2, CACUL1, CALCR, CAMK2D, CAMK2N1, CAMKMT, CAMSAP2, CAPN1, CAPN9, CARMIL1, CBX5, CC2D1A, CCNG1, CCSER1, CDC25C, CDC27, CDC37, CDH18, CDK8, CEACAM6, CEP170, CEP350, CERS2,
CFAP161, CFAP97D1, CHD1L, CHEK2, CHFR, CHLSN, CLASP2, CLEC16A, CLIP1, CLTC, CNOT4, CNTN1, COMMD10, COP1, CORO1B, COX6B1, CPA6, CSAD, CSDE1, CSTPP1, CTNNA3, CTSD, CUEDC1, CUTA, DAAM1,
DBF4B, DCAF5, DCLK1, DCP1A, DCTPP1, DDAH1, DDX24, DDX5, DENND4A, DHCR7, DIAPH2, DIAPH3, DIDO1, DNMBP, DNMT1, DNPEP, DTNA, ECE1, EDC3, EEF1A2, EEF1D, EHBP1, EHMT1, EIF4G3, ELP4,
ENAH, ENO1, EP400, EPB41, EPHA6, ERBB4, ERC2, ESR1, EVL, EXOC6, EXOC6B, FAM107B, FAR1, FASN, FBXO46, FGD4, FGF12, FGF13, FIGN, FLNB, FMNL2, FNBP1, FNDC3A, FRMD3, FUT8,
GALNT1, GALNT11, GAPDH, GAPVD1, GATA3, GATAD2B, GIGYF2, GIPC1, GLCCI1, GNA14, GNAQ, GNAS, GNB1, GPBP1, GPC6, GPR137C, GRAMD1A, GREB1L, GRHL2, GRIK5, GSN, GULP1, HACD1, HACD2, HDAC8,
HDGF, HDLBP, HEATR5B, HECTD1, HECTD4, HELZ, HMGCR, HS6ST1, HS6ST3, HSPA8, HSPA9, HSPB1, IER5L, IGF1R, IGFBP5, IKBIP, INPP4B, INTS10, IPO4, IRF3, ITFG2, IVD, JADE3, KATNA1, KDM4B,
KDM5B, KHSRP, KIAA0825, KLHL22, KLHL8, KMT2A, KMT2C, KMT2E, KRT18, KRT19, KRT8, KSR2, LARGE1, LARP1, LARP4B, LEMD2, LGALS12, LGALS3, LMAN1, LMBR1, LMX1B, LPP, LRP5, LRPAP1, LSM14B,
LSM4, LTBP1, LURAP1L, LYPD6B, MACROD2, MAGI3, MAN1A1, MAP2K2, MAP3K3, MAPKAP1, MARCHF3, MARCHF6, MARCHF9, MAX, MBTPS1, MCM4, MCU, MDGA2, MECOM, MECP2, MED13, MEF2A, MEIS1, MEIS3, METTL16,
MINK1, MLLT3, MORC2, MORF4L2, MRPL20, MRPL9, MSI2, MXD4, MYH10, MYL6, MYO1E, MYO9A, MZT2A, NALF1, NBEAL1, NCAM2, NCKAP5, NDUFA2, NELFCD, NEO1, NFAT5, NFE2L2, NHSL1, NKTR, NPNT,
NPY1R, NQO1, NRCAM, NRG3, NSD2, NSMAF, NUCKS1, NUP133, NUSAP1, PACS1, PALB2, PAPSS2, PARG, PCBD2, PCMTD1, PCNX1, PCSK2, PDE4D, PDZRN3, PEDS1, PHACTR2, PHAX, PHGDH, PHIP, PHTF1,
PI4KB, PIBF1, PIEZO1, PIGL, PIK3C2A, PIK3CA, PIP5K1A, PKM, PLCB4, PLCD3, PLCH1, PLCXD3, PLEKHA8, PLXDC2, PMEPA1, PNKD, POC1B, POLR1B, POT1, PPM1H, PPM1L, PPP1CA, PPP1CB, PPP2R5A, PRELID3B,
PRKCE, PRKCH, PRKG1, PROSER2, PRPSAP2, PRR11, PRRC2C, PRSS23, PSD4, PSMA4, PSMC3, PSMD2, PSMD6, PSMD8, PTBP2, PTPN14, PTPRJ, QKI, QRICH1, RAB11FIP3, RAB3GAP1, RABEP1, RAD51C, RALGAPA2, RAPH1,
RB1, RBM19, RBM3, RBM4, RBM6, RBMX, RC3H1, RERE, RET, RGS6, RHOBTB3, RHOD, RINT1, RNF111, RNGTT, ROBO1, RPL6, RPL9, RPS16, RPS17, RPS28, RPS3, RRP36, RSL1D1, S100A13,
SACS, SAMD8, SCAF11, SCARB1, SCMH1, SCUBE2, SEPTIN11, SEPTIN9, SERINC1, SETD2, SF1, SF3B2, SFI1, SH3BP5, SH3RF1, SHARPIN, SHROOM3, SIK3, SIPA1L3, SLC19A2, SLC24A3, SLC25A29, SLC25A43, SLC38A10, SLC38A9,
SLC39A11, SMAD3, SMG6, SMYD3, SPATS2, SPIRE1, SPTSSB, SRGAP1, SRPK2, SRRM2, SRSF4, SSH2, SSR3, ST3GAL1, STARD10, STC2, STIP1, STK38, STRN3, STRN4, STXBP5, SUCO, SUGP1, SUGP2, SYNJ2BP,
SYT1, SYT10, SYT7, SYTL2, SZRD1, TAF3, TAF7, TARS2, TASOR2, TBC1D22A, TBL1X, TBL1XR1, TCF12, TCF25, TCF3, TFAP2A, THRAP3, TIMP1, TJP2, TM9SF3, TMCC1, TMEM117, TMEM170A, TMEM248, TMEM64,
TMX4, TOGARAM1, TOM1L2, TOR3A, TPD52L1, TRAPPC3, TRAPPC9, TRERF1, TRIR, TROAP, TRPS1, TSC22D2, TSPAN15, TTC17, TUBA1B, TUBB4B, TUBD1, TUFM, UBE2R2, UBL4A, UBQLN1, UBR3, UGDH, UIMC1, UNC45A,
USP34, VEPH1, VPS53, VTI1A, VWA8, WAC, WDR82, WDR89, WNK1, WWOX, WWP1, YIPF5, ZBTB38, ZC3H3, ZCCHC7, ZFAND3, ZFHX3, ZHX3, ZNF496, ZNF91, ZNHIT1, ZNRF2, ZSWIM6, ZXDC

Down-regulated or lower (499):
ABTB2, ACAP2, ACBD6, ACSL3, ACTG1, ACTN4, ADGRG6, AFF4, AGAP1, AGFG1, AGO2, AHNAK, ANAPC5, ANKRD11, ANXA11, APOD, APP, APPBP2, AREG, ARHGAP11B, ARID1A, ARID1B, ARIH1, ARMH4, ARNT2,
ARSD, ASH1L, ATAD2, ATE1, ATG10, ATP1A4, ATP5MC2, ATP6AP1, ATXN7, B4GALT1, BAZ1B, BCAS3, BCAS4, BCL2, BICD1, BMP7, BMPR1A, BMPR2, BRCC3, BRI3BP, BRIP1, BST2, BTRC, CA12, CALR,
CAMK1D, CAMSAP1, CANX, CAPN7, CASK, CBL, CCDC122, CCDC47, CCND1, CCNI, CCT2, CCT3, CD276, CDC42BPB, CDYL, CELSR1, CELSR2, CENPF, CEP89, CERCAM, CGGBP1, CHD6, CHURC1, CITED4, CLDN3,
CLDN4, CLIC4, CLSTN1, CLSTN2, CMIP, CMSS1, CNKSR3, COL4A5, CRIP2, CRKL, CTNNA1, CUL3, CYRIB, DENR, DEPTOR, DHDDS, DIAPH1, DIP2B, DLGAP4, DNAJB12, DNAJC2, DNAJC22, DSCAM, DSPP, DSTN,
DYNC1H1, DYNC1I2, EEF1A1, EIF2AK2, EIF3E, EIF4A1, EIF4A3, ELOVL6, EMP2, ENOSF1, ENSA, EPB41L2, EPCAM, EPHA4, EPHA7, EPHB4, EPPK1, EPS15L1, ERBB3, ERBIN, ESRP1, ETFA, EYA2, EZR, FAF1,
FAF2, FAM168B, FAM193B, FANCC, FBXO11, FBXO28, FBXO42, FCF1, FCHO2, FOCAD, FOXP1, FRK, FRYL, FTH1, FZD6, G3BP1, GALNT2, GALNT6, GATAD2A, GDI2, GEMIN5, GFRA1, GLI3, GLO1, GLYR1,
GNA12, GNGT1, GOLGA4, GRB2, GREB1, GSE1, GSTK1, H1-10, H3-3B, HDGFL3, HEATR6, HELZ2, HIBADH, HIF1A, HIPK2, HLCS, HMCN1, HMGN1, HNRNPD, HNRNPLL, HSP90AA1, HSP90B1, IDH2, IFI6, IFITM3,
IMMP2L, INSR, INTS2, IQANK1, IQGAP1, IRS1, ITFG1, ITGA2, ITGB1, ITGB4, ITPK1, JARID2, JMJD1C, JPT1, JUP, KAT6B, KCNK1, KCNK6, KCTD3, KDELR1, KDM5A, KIAA0319L, KIF13A, KLF3, KLHL27,
KRT80, KYNU, LARP1B, LARS2, LCOR, LDLR, LGALS3BP, LIMS1, LMNA, LOC112694756, LRP10, LRP1B, LRPPRC, LSR, LUZP1, MACC1, MACF1, MAP3K20, MAP4K3, MAP4K5, MBOAT1, MCCC2, MED13L, MGMT, MICU1,
MICU2, MIDEAS, MLEC, MMP16, MORF4L1, MREG, MROH1, MRPL13, MRTFA, MSH2, MTA3, MTDH, MTIF2, MYADM, MYCBP2, MYH9, MYO1B, N4BP3, NAALADL2, NAP1L1, NARS2, NBAS, NBPF19, NCOA3, NCOR2,
NCS1, NEBL, NECAB1, NFATC2, NIBAN2, NOLC1, NOP58, NOTCH2, NOTCH3, NPAS2, NPDC1, NPEPPS, NPTN, NT5C3A, NUDT3, OCLN, OGA, OLA1, PA2G4, PABPC1, PACSIN2, PAIP2, PARD3, PARD6B, PARK7,
PARP1, PARP14, PAWR, PBX1, PBX3, PCED1B, PCLO, PCNP, PDE8A, PDIA4, PDSS2, PEAK1, PERP, PICALM, PIP4K2A, PITPNB, PITPNC1, PKNOX1, PKP4, PLEC, PLXNA4, POLA2, POLR1A, POLR2A, POTEF,
PPCDC, PPM1G, PPP3CB, PPP4R3A, PRKAG2, PRKCSH, PRKDC, PTGES3, PTK2, PTPN1, PTPN12, PTPRF, PTPRK, PTPRS, PUM1, PUM2, RAB10, RAB11FIP1, RAB22A, RAB31, RAB40C, RACK1, RAD21, RAI1, RCL1,
REPS1, RMND5B, RNASE12, RNASE3, RNF130, RNF149, RNF213, RPL10A, RPL11, RPL15, RPL23A, RPL30, RPL31, RPL35A, RPL36, RPL38, RPL7A, RPL8, RPLP0, RPLP1, RPLP2, RPRD2, RPS11, RPS14, RPS18,
RPS2, RPS24, RPS29, RPS6, RPS6KB1, RPS7, RPS8, RPS9, RSBN1L, RTN4, RUFY1, RXRA, SBNO1, SCARB2, SCD, SCD5, SCLT1, SDK1, SEC11A, SEC31A, SEMA3C, SEPTIN6, SERGEF, SERINC3, SERINC5,
SETD3, SETDB1, SFTPA2, SGCG, SHISA9, SHLD2, SIL1, SINHCAF, SIPA1L1, SKA2, SLC11A2, SLC25A26, SLC38A1, SLC39A6, SLC7A2, SLC7A5, SLK, SLMAP, SLX4IP, SMAD2, SMARCA4, SMARCC1, SMCHD1, SMG1, SMIM14,
SND1, SNX29, SOCS4, SPAG9, SPINT2, SPPL2A, SPTBN1, SRP54, SSR2, STAG2, STAT1, STK24, SUCLG2, SULF2, SUPT16H, SVIL, SYNE2, SYNGR2, TAB2, TAF1, TAF4, TANC2, TAOK1, TATDN1, TBCA,
TENM3, TFF1, TFRC, TGOLN2, THRB, TIAM1, TLK1, TMBIM6, TMED9, TMEM150C, TMEM178B, TMEM192, TMOD3, TMSB10, TNK2, TNRC6A, TNRC6B, TPM1, TPM3, TPM4, TRAP1, TRAPPC8, TRIM25, TRIM56, TRIO,
TRPM7, TRUB2, TSC22D1, TSEN2, TTC3, TXNIP, UBE2K, UBE2Z, UBE4A, UBN1, UBR5, UBTF, UQCRH, USF3, USP13, USP14, USP25, USP32, USP37, USP48, USP8, UVRAG, UXS1, VAV2, VDAC2,
VMP1, VPS13A, VPS72, VSIG10, WASHC5, WASL, XIAP, XPO1, XYLT1, YWHAB, YWHAZ, YY1AP1, ZCCHC8, ZER1, ZFP36L2, ZMYND8, ZNF217, ZNF367, ZNF407, ZNF609, ZNF638, ZNF766, ZNF83, ZNFX1

Gene list: MCF7 INO-1001 1ΜM 24H
